CDK6 knockdown 96h PC3
Homo sapiens, Enrichr library L1000 Kinase and GPCR Perturbations

Set type: genes differentially expressed after knockdown, knockout, mutation or overexpression of the named gene
Resource: https://clue.io/

Up-regulated or higher (300):
ACR ACTN2 ADRA1A AKAP6 ALX3 ANKS1B APIP APOA2 ARHGAP26 ARHGEF2 ARHGEF38 ARID5B ARPP21 ASCC1 ATP1B4 ATP2A1 ATP2B3 ATPAF2 ATXN3 B3GALT5 BCL2A1 BIN3-IT1 BLCAP BPHL BTBD7
C14ORF56 C22orf46P CACNA1S CACNG2 CACNG5 CADM1 CAMK1G CAPN3 CARD14 CASP10 CAT CBARP CBLB CBLIF CBY1 CCT8 CD2BP2 CD300A CEP290 CERS6 CFAP43 CFTR CHRNG CIITA CKLF
CLCN4 CLDN14 CLDN16 CNTNAP3B CRBN CSF1R CSF2RA CST2 CTSE CXXC4 DAB1 DAXX DDIT4 DDR1-DT DGCR11 DKK2 DLG2 DLG4 DLGAP2 DMPK DNAJB14 DNAJC28 DTNA EDN1 EFR3B
ELAC2 ELK1 ELSPBP1 EPB41L5 EPHA5 ERCC5 ETAA1 FAAP24 FAM186A FAM66D FANCF FARP2 FBXW4P1 FLJ11292 FLJ11710 FLJ20712 FRMD4A FRMPD4 FSTL4 FUT9 GAD2 GGTLC2 GLRX GOLGA6A GPR153
GPR75 GRB10 GRIN1 GRIP1 GRM5 GSTCD GTPBP10 GUCY1A1 GYS2 H2AC8 H4C2 H4C8 HACL2 HBBP1 HCN4 HIF1AN HIVEP1 HMOX1 HPCAL4 HRH2 HSD17B1 HSD17B14 HSPA12A HTR3A HTR6
IBA57 IFNA10 IFNAR2 IFNW1 IGFBP2 IL23A ING4 INSIG1 INTS15 IQSEC3 ISG20 KALRN KCNA1 KCNB2 KCNJ5 KCNK2 KCNV2 KLF17P1 KLHL24 KRT24 KRTAP2-4 LARP7 LCN1 LGALS8 LGI1
LINC02249 LIPA LMTK1 LOC100294145 LOC647070 LOC729164 LOC92249 LPAL2 LPIN1 LRCH1 LRRN2 LRTM1 MAGEB4 MAK MAMLD1 MAP2K5 MAP3K13 MAPKAPK5-AS1 MARF1 MATN1 MATN4 MC3R MINK1 MIP MMP27
MRPL19 MRPL4 MT2A MTMR10 MUSK MYF5 MYH1 MYOG MYOM2 N4BP2L1 NBR2 NCK1 NDST3 NGB NIPAL3 NOD1 NPFF NXPH3 OCLN OLFM1 OPRD1 OPRK1 OR3A2 OR3A3 OR7E24
OTUB1 PAFAH2 PAK5 PAM16 PAPPA2 PCDH11X PCDHGA8 PDC PDCD6 PDE4DIP PDE6H PDX1 PIN4 PITX3 PKD1L1-AS1 PMFBP1 PNLIPRP2 POLH PON1 POPDC2 PPAN PPWD1 PRDM9 PRKN PRUNE2
PSCA PSG1 PSG2 PSG3 PXDC1 PYGL RAD52 RAP1GAP RARB RASSF8 REPS1 RIMS1 RNPS1 ROBO4 RP2 RPA4 RPL29 RPL3 RPL7 RPS28 RPS3A S100A7 SEMA7A SIK2 SLC13A4
SLC19A4P SLC24A2 SLC25A16 SLC30A4 SNORA21 SOCS1 SOX4 SP3P ST6GALNAC2 STXBP5L STYK1 SUGP1 SUSD4 SYT12 TAS2R14 TASP1 TBR1 TBX6 TCP10L TEX41 THYN1 TIGD6 TMEM156 TNFRSF14 TNP2
TRA2A TRAPPC11 TRIM48 TRMO TRMT44 TRPV5 TTC23 TTLL5 UBA5 UBR2 UGT2B15 USP3 VNN1 VPS13D ZC2HC1C ZC3H7B ZFAND6 ZMYND8 ZNF234 ZNF277 ZNF518A ZNF701 ZNF76 ZNHIT1 ZPR1P1

Down-regulated or lower (300):
ACHE ACTL7A ADAM15 ADGB ADGRF1 ADPGK AEN ALG8 ANAPC1 ANKMY1 ANP32E AP3M2 AP4E1 ARF1 ARHGAP11A ASNSD1 ATAD5 ATP13A2 BCCIP BCLAF1 BIRC5 BMPR1B BOP1 BPNT2 BTRC
BUB1 CABIN1 CANT1 CASKIN2 CATSPERZ CBL CCDC198 CCDC30 CCDC33 CCDC86 CCNA2 CCT6A CD302 CDC20 CDC25A CDC25B CDC25C CDK2 CDK4 CEACAM4 CENPI CEP72 CFAP20 CFAP45 CFAP46
CHM CLCC1 CLIC4 CNBP CNTN5 COG5 COMMD4 COPB2 CREG1 CSE1L CSF2 CSK CTDNEP1 CTDSPL CTLA4 DCAKD DCTN5 DCUN1D4 DDX10 DDX17 DMC1 DNAI7 DNAJC11 DNTTIP2 DPF2
DSCC1 DTX2P1-UPK3BP1-PMS2P11 E2F1 EFCAB6 EGFR EHMT1 ELP5 ELP6 EMC1 ENOPH1 EPB41 ETFB EXOSC2 FAM13C FAM20B FER FIRRM FIS1 FKRP FOXD2 FOXL1 FOXN2 FOXN3 G3BP2 GART
GDNF GFRA2 GFRA3 GGA2 GINS2 GIPR GIT1 GNAI2 GNGT1 GPR135 GRK2 GRM7 GRN GSK3A GTF3C1 GYPA GYPE H3-3B HDAC6 HEATR1 HIRIP3 HJURP HLCS HNRNPA0 HS3ST3B1
HSPA8 ICMT IKZF3 IL13 IPO4 IPO5 IRS4 ISCA1 KCNK13 KCTD20 KDM4B KDSR KIF24 KIF2C KLK15 KPNB1 KRT37 KRTAP5-8 LGMN LMF2 LOC100506571 LORICRIN LRFN4 LYN MAGT1
MBTPS2 MCM4 METTL16 MLEC MORC1 MRPS16 MRPS18C MRPS7 MST1L NAT8B NCAPG2 NEK2 NEMP1 NF2 NFYA NIN NIPSNAP1 NOS3 NPEPL1 NPY2R NRDE2 NRF1 NSD2 NTRK1 NUP62
NUP85 NXT1 ODF1 OGFOD3 OR2F1 ORAI2 OXA1L P4HB PAFAH1B3 PARP1 PARP2 PBOV1 PCDHGC3 PCYT1A PCYT1B PDCD2 PDPR PHF7 PHTF2 PIDD1 PIGR PIMREG PLK4 PNMA8A POLA1
POLR2I POU3F3 PPA2 PPIA PRDM5 PRKACG PSKH1 PSMB1 PSTPIP1 PTCH2 PUS7 QSER1 RAB2A RAC2 RAD51 RAD51C RBBP6 RBMXL2 RECQL4 RFPL3S RIPK1 RNF40 RNH1 RPL21 RPL30
RPL3L RPL7A RPL9 RPLP0 RPS15 RPS19 RPS29 RPS3 RPS4X RPS6 RPS7 RRH RRP1B RUNX1 RUVBL1 RUVBL2 RWDD2A RXRB S100A6 SAA3P SAE1 SEC22A SEPTIN2 SGCB SLC12A4
SLC25A10 SLC30A5 SLC67A2 SLC6A13 SMARCD2 SMYD5 SNTB2 SNX24 SP2 SREK1 SRM SRSF1 SUMO3 SUPT5H SUV39H1 TADA2A TBX10 TCP11 TEDC2 TIMELESS TIMP1 TM2D3 TMEM164 TMEM39B TNK2
TRAIP TRAP1 TRBV10-2 TRIP13 TRPM3 TSPAN4 TUBA8 TWF1 TYMS UBA52 UBE2D2 UBR7 UQCRC1 VAPB VSIG10 WWP2 XPO1 ZFTA ZNF143 ZNF207 ZNF250 ZNF410 ZNF443 ZNF484 ZSCAN5A
